Gene list: CPC014 HT29 6H-t0513-6584-10.0
Species: Homo sapiens
Database: Enrichr library LINCS L1000 Chem Pert
Set type: genes differentially expressed after treatment with a drug or compound
Resource: https://clue.io/

Up-regulated or higher (6):
ALDOB, CDHR1, ICAM3, MSH6, PTK2B, SH3BP5

Down-regulated or lower (2):
- DRD1 (dopamine receptor D1)
- PLCB3 (phospholipase C beta 3)
